Gene list: AE-32-NZ70_0.01uM
Species: Homo sapiens
Database: Harmonizome dataset NIBR DRUG-seq U2OS MoA Box Gene Expression Profiles
Description: Dose=0.01uM, ATX inhibitor 7, Autotaxin inhibitor targeting ENPP2 (Novartis, 117822197)
Link: https://pubchem.ncbi.nlm.nih.gov/compound/117822197
Set type: drug perturbation
Association: gene-drug perturbation associations by differential expression of gene following drug perturbation
Measurement: gene expression by RNA-seq

Increased expression (6):
- CDC20 (cell division cycle 20)
- BLVRB (biliverdin reductase B)
- RPLP1 (ribosomal protein lateral stalk subunit P1)
- COX4I1 (cytochrome c oxidase subunit 4I1)
- TIMP1 (TIMP metallopeptidase inhibitor 1)
- PSMB3 (proteasome 20S subunit beta 3)

Decreased expression (2):
AMPH, MTMR9
